Gene set: LJP009 HT29 24H-GSK-1059615-3.33
Species: Homo sapiens
Database: Enrichr library LINCS L1000 Chem Pert
Set type: genes differentially expressed after treatment with a drug or compound
Resource: https://clue.io/

Up-regulated or higher (108):
- SERPINB1 (serpin family B member 1)
- ORAI3 (ORAI calcium release-activated calcium modulator 3)
- MVP (major vault protein)
- ASAP2 (ArfGAP with SH3 domain, ankyrin repeat and PH domain 2)
- ACKR3 (atypical chemokine receptor 3)
- WLS (Wnt ligand secretion mediator)
- PDZK1IP1 (PDZK1 interacting protein 1)
- H2AC6 (H2A clustered histone 6)
- MMP12 (matrix metallopeptidase 12)
- VAT1 (vesicle amine transport 1)
- PNMA2 (PNMA family member 2)
- CTSA (cathepsin A)
- RETREG1 (reticulophagy regulator 1)
- TSPO (translocator protein)
- CHIC2 (cysteine rich hydrophobic domain 2)
- TPP1 (tripeptidyl peptidase 1)
- IGFBP7 (insulin like growth factor binding protein 7)
- FOXO4 (forkhead box O4)
- MTSS1 (MTSS I-BAR domain containing 1)
- ATP6V0E1 (ATPase H+ transporting V0 subunit e1)
- TST (thiosulfate sulfurtransferase)
- IFI27 (interferon alpha inducible protein 27)
- HLA-B (major histocompatibility complex, class I, B)
- BAZ2B (bromodomain adjacent to zinc finger domain 2B)
- GSN (gelsolin)
- OLFM4 (olfactomedin 4)
- SOX4 (SRY-box transcription factor 4)
- GPR137B (G protein-coupled receptor 137B)
- C2CD5 (C2 calcium dependent domain containing 5)
- PNRC1 (proline rich nuclear receptor coactivator 1)
- LEFTY1 (left-right determination factor 1)
- CEACAM7 (CEA cell adhesion molecule 7)
- PDCD4 (programmed cell death 4)
- EFNA1 (ephrin A1)
- SELENOP (selenoprotein P)
- PCMTD2 (protein-L-isoaspartate (D-aspartate) O-methyltransferase domain containing 2)
- IGBP1 (immunoglobulin binding protein 1)
- CTSB (cathepsin B)
- WDTC1 (WD and tetratricopeptide repeats 1)
- PBLD (phenazine biosynthesis like protein domain containing)
- SH3YL1 (SH3 and SYLF domain containing 1)
- TXNIP (thioredoxin interacting protein)
- GCC2 (GRIP and coiled-coil domain containing 2)
- YPEL5 (yippee like 5)
- TNFSF10 (TNF superfamily member 10)
- NIPSNAP1 (nipsnap homolog 1)
- SCAND1 (SCAN domain containing 1)
- NRIP1 (nuclear receptor interacting protein 1)
- CLCA1 (chloride channel accessory 1)
- NPIPB3 (nuclear pore complex interacting protein family member B3)
- PCP4 (Purkinje cell protein 4)
- BEX1 (brain expressed X-linked 1)
- KRT20 (keratin 20)
- CTBP2 (C-terminal binding protein 2)
- DNAJC12 (DnaJ heat shock protein family (Hsp40) member C12)
- NOP53 (NOP53 ribosome biogenesis factor)
- TRIM8 (tripartite motif containing 8)
- PCCA (propionyl-CoA carboxylase subunit alpha)
- CD9 (CD9 molecule)
- QPRT (quinolinate phosphoribosyltransferase)
- SAT1 (spermidine/spermine N1-acetyltransferase 1)
- PLCB4 (phospholipase C beta 4)
- CEACAM5 (CEA cell adhesion molecule 5)
- VIM (vimentin)
- GRN (granulin precursor)
- IDS (iduronate 2-sulfatase)
- MXI1 (MAX interactor 1, dimerization protein)
- RAB40B (RAB40B, member RAS oncogene family)
- STXBP1 (syntaxin binding protein 1)
- ANKRD36B (ankyrin repeat domain 36B)
- ANKRD10 (ankyrin repeat domain 10)
- RGS5 (regulator of G protein signaling 5)
- AOC1 (amine oxidase copper containing 1)
- ERBB2 (erb-b2 receptor tyrosine kinase 2)
- PTGER4 (prostaglandin E receptor 4)
- RAP1GAP (RAP1 GTPase activating protein)
- BBIP1 (BBSome interacting protein 1)
- PRUNE2 (prune homolog 2 with BCH domain)
- NUPR1 (nuclear protein 1, transcriptional regulator)
- PBXIP1 (PBX homeobox interacting protein 1)
- GOLPH3L (golgi phosphoprotein 3 like)
- CCDC92 (coiled-coil domain containing 92)
- HLA-E (major histocompatibility complex, class I, E)
- TOX3 (TOX high mobility group box family member 3)
- ATP9A (ATPase phospholipid transporting 9A)
- KRT18 (keratin 18)
- BIK (BCL2 interacting killer)
- ADD3 (adducin 3)
- ISG15 (ISG15 ubiquitin like modifier)
- ERBB3 (erb-b2 receptor tyrosine kinase 3)
- MYO6 (myosin VI)
- PEG3 (paternally expressed 3)
- DLK1 (delta like non-canonical Notch ligand 1)
- CDKN1C (cyclin dependent kinase inhibitor 1C)
- ZMYND8 (zinc finger MYND-type containing 8)
- TMEM59 (transmembrane protein 59)
- SLC2A10 (solute carrier family 2 member 10)
- TTC3 (tetratricopeptide repeat domain 3)
- IFI6 (interferon alpha inducible protein 6)
- JUP (junction plakoglobin)
- FCGBP (Fc gamma binding protein)
- GSTM3 (glutathione S-transferase mu 3)
- HOOK2 (hook microtubule tethering protein 2)
- SNHG32 (small nucleolar RNA host gene 32)
- CEACAM6 (CEA cell adhesion molecule 6)
- H2BC5 (H2B clustered histone 5)
- TUBA1A (tubulin alpha 1a)
- CDH1 (cadherin 1)

Down-regulated or lower (66):
ADM, S100A9, KIF20A, COPS7A, HOPX, HSPA14, ADH1B, FOSL1, TAGLN, CDKN3, SLN, C7, CSRP2, HPRT1, EIF1AX, FHL1, SRM, CTNNAL1, GATA3, ODC1, AKR1C2, SLC2A5, MCM10, PHLDA1, CD36,
MCFD2, MYCBP, AKR1C1, HIGD1A, CDK1, EFEMP1, NR3C1, DKK1, ALDH1A3, FABP5, CCNE2, IPO5, CCNA2, G0S2, GJA1, EBP, TRBC1, MAL, DONSON, FEN1, CAV1, CDC20, POLE2, CDC6, NEK2,
GRWD1, GYG1, LTF, KLK11, SLC20A1, TYMS, SEPHS1, CPE, PRKCH, BIRC5, PDLIM1, PFN2, ATAD2, RFC3, DNAJC9, PAICS
